Gene list: SH-4-54
Species: Homo sapiens
Database: Enrichr library Proteomics Drug Atlas 2023
Set type: proteins whose abundance changes after treatment with a compound
Resource: https://www.nature.com/articles/s41587-022-01539-0

Up-regulated or higher (140):
ABCA13, ABCA7, ABHD17B, ABLIM2, ABTB2, AEN, AP1S2, ARID3A, ATMIN, ATXN7L3B, AURKAIP1, B2M, B4GAT1, BAG4, BMP8A, BNIP2, BOLA1, C1D, CAB39L, CADPS, CALU, CCAR2, CDK2AP1, CENPL, CEP63,
CHURC1, CMC1, COA4, COPZ1, COQ10B, CYBA, DALRD3, DNM1, DPY30, DUSP14, E2F2, EEF1A1, EEF1B2, EFNB2, ERCC6L2, EVA1C, F2RL1, FAAP24, FAM117A, FAM219A, FBXO5, GATA6, GCLM, H3C1, HBS1L,
HECW2, HEMK2, HES1, HIKESHI, HMGN4, HMGXB4, HMOX1, HNRNPU, IFFO2, IKZF5, IL17RB, INPP5J, INVS, JAK3, KMT2C, LIME1, LIPA, LRRC7, LYSMD2, LYST, MAP2, MAST4, MBTD1, MCM9, MGA,
MRPL46, MT2A, MYH3, MYOM3, NADK, NEBL, NEDD8, NET1, NFKBIB, NFYB, NGFR, OSER1, PCBP4, PLD6, POLE4, PPFIBP1, PPP1R2, PPT1, PRKCSH, PROSER3, PRSS23, PTMA, R3HCC1, RAC3, RASSF1,
RFK, RHBDF1, RNF138, RPGR, RPL36AL, RUNX1, SAC3D1, SCRN3, SLC39A8, SLC3A2, SMIM26, SNRPD1, SNRPF, SURF2, TAB3, TFAP4, TINAGL1, TPM2, TPM3, TPM4, TRMT44, TXN, TXNL4B, USP30, USPL1,
XIRP2, XTBD1, YRDC, ZCCHC10, ZFP36L1, ZNF124, ZNF175, ZNF268, ZNF410, ZNF451, ZNF581, ZNF584, ZNF655, ZNF689, ZNF692

Down-regulated or lower (149):
ABAT, ADAMTS7, ADARB1, ADIRF, ALDH1L1, ALDH1L2, ALDOB, ALKBH5, ANK2, ASB13, ATP9B, AZGP1, B4GALT3, B9D1, BBS10, BBS2, BBS7, BHLHA15, BHMT, BLZF1, BTBD9, CBARP, CBX7, CD63, CDC42SE2,
CHCHD1, CHST7, CLDN3, CMTM4, CNTRL, COL2A1, COL7A1, CPE, CPEB2, CROCC2, CST6, CTDNEP1, DAPK2, DBNL, DENND4A, DIPK1A, DMGDH, DNAAF3, DNAJB5, DPYD, DPYSL2, DSE, DXO, ECM1, EEF1AKMT2,
EPM2AIP1, EPN3, ERG28, ERO1B, ESYT2, EVL, F13A1, FAM171A1, FBXL2, FGA, FGB, FGG, FN1, FOXRED2, FZD1, GFOD1, GJC1, GLCCI1, GUCD1, H3-3A, HAL, HBA1, HERPUD1, HEXD, IFITM3,
IL6ST, ITPKB, KDELR2, KDM4C, KDM6B, LAMC2, LAPTM4A, LIPT2, MEGF8, MIEF2, MSANTD2, MYL3, MYT1L, NAPEPLD, NCKAP1L, NDST2, NOL3, NPHP3, P2RX4, PARD6A, PBLD, PDGFRL, PEMT, PER2, PGK2,
PIP, PRXL2A, PTPRB, PYGM, RAB19, RELL1, RFNG, RGN, RNF111, RNFT2, S100A14, SAMTOR, SDHAF4, SELENBP1, SFI1, SHFL, SLC30A3, SLC39A4, SLC39A7, SLC6A17, SLC71A2, SPRTN, STYK1, SUMO2, SYTL1,
TACSTD2, TANGO2, TCF19, TIAM2, TMEM106C, TMEM135, TMEM59, TMPO, TNFRSF10B, TNK2, TNS2, TOB1, TRANK1, TSPAN3, UROC1, VMP1, WNK2, WNT10B, ZBTB38, ZBTB7A, ZDHHC8, ZNF367, ZSCAN29, ZSWIM7
